Organism: Homo sapiens
Source: Harmonizome dataset Tahoe Therapeutics Tahoe 100M Perturbation Atlas
Set type: drug perturbation
Association: gene-drug perturbation associations by differential expression of gene following drug perturbation
Measurement: gene expression by RNA-seq

Increased expression (100):
HSPA5, GBE1, FNDC3B, CLIP4, HELZ, HSP90AB1, NPM1, NOTCH2, MSN, ELL2, TSC22D2, PRELID2, NEDD4L, ZNF292, PSME4, NBAS, FMNL2, OGA, SREBF2, PUM2, ADAM17, CHD1, GLS2, UBA6, RPL3,
NAMPT, IL1RAPL1, GNAI3, NAV2, ATP13A3, NCKAP1, RB1CC1, NGLY1, TPM3, LINGO2, TFG, AKT3, SPAG9, SUCO, FMN1, AFDN, TRIM33, ZFAND3, FHIP1A, RLIM, USP3, WAC, EGLN1, KMT2E, DSCAM,
CDK19, USP32, CTNNA1, UBR5, RNF145, CXCL8, BCKDHB, OGT, ESYT2, DYNC1H1, TXNRD1, MEMO1, EP300, PALS2, RTN4, NEK7, BRWD3, GOLGA4, SBF2, GPRC5A, CLIC4, USP9X, ZFAND6, COPA, ANKRD1,
MMAB, CAMTA1, MYH9, BTAF1, EEF1A1, TENT2, ANK2, CLINT1, MDGA2, ABI1, HNRNPA1, SEC31A, AGTPBP1, RPS6KC1, BIRC6, CORO1C, POM121, BNIP3L, IGFN1, ZC3H11A, KPNA4, DCAF6, ATP2C1, GARS1, STRN3

Decreased expression (100):
- VIM (vimentin)
- NLGN1 (neuroligin 1)
- LSAMP (limbic system associated membrane protein)
- RPL35A (ribosomal protein L35a)
- GAPDH (glyceraldehyde-3-phosphate dehydrogenase)
- PTMA (prothymosin alpha)
- SERPINE2 (serpin family E member 2)
- SERPINA3 (serpin family A member 3)
- FRMD4A (FERM domain containing 4A)
- RPS6 (ribosomal protein S6)
- FN1 (fibronectin 1)
- FTL (ferritin light chain)
- NRG3 (neuregulin 3)
- RPS3 (ribosomal protein S3)
- RPLP1 (ribosomal protein lateral stalk subunit P1)
- TMSB10 (thymosin beta 10)
- IFI6 (interferon alpha inducible protein 6)
- TPT1 (tumor protein, translationally-controlled 1)
- RPL31 (ribosomal protein L31)
- VDAC1 (voltage dependent anion channel 1)
- HLA-B (major histocompatibility complex, class I, B)
- HSP90AA1 (heat shock protein 90 alpha family class A member 1)
- RPL38 (ribosomal protein L38)
- RPS8 (ribosomal protein S8)
- B2M (beta-2-microglobulin)
- APOD (apolipoprotein D)
- CCND1 (cyclin D1)
- IMMP2L (inner mitochondrial membrane peptidase subunit 2)
- RPL11 (ribosomal protein L11)
- RPL23 (ribosomal protein L23)
- KPNB1 (karyopherin subunit beta 1)
- RPS23 (ribosomal protein S23)
- ZBTB20 (zinc finger and BTB domain containing 20)
- RPLP2 (ribosomal protein lateral stalk subunit P2)
- RPS13 (ribosomal protein S13)
- IFI16 (interferon gamma inducible protein 16)
- PRAME (PRAME nuclear receptor transcriptional regulator)
- RPL36A (ribosomal protein L36a)
- RPL37A (ribosomal protein L37a)
- RPL34 (ribosomal protein L34)
- RPS14 (ribosomal protein S14)
- IFIH1 (interferon induced with helicase C domain 1)
- SPARC (secreted protein acidic and cysteine rich)
- ENO1 (enolase 1)
- RNF213 (ring finger protein 213)
- HMGA1 (high mobility group AT-hook 1)
- TMTC2 (transmembrane O-mannosyltransferase targeting cadherins 2)
- RPS16 (ribosomal protein S16)
- RPL9 (ribosomal protein L9)
- CALM1 (calmodulin 1)
- RPS24 (ribosomal protein S24)
- TNNC1 (troponin C1, slow skeletal and cardiac type)
- RPL37 (ribosomal protein L37)
- PKM (pyruvate kinase M1/2)
- RPS29 (ribosomal protein S29)
- RPS12 (ribosomal protein S12)
- IGF1R (insulin like growth factor 1 receptor)
- EIF2AK2 (eukaryotic translation initiation factor 2 alpha kinase 2)
- MARCKS (myristoylated alanine rich protein kinase C substrate)
- YWHAB (tyrosine 3-monooxygenase/tryptophan 5-monooxygenase activation protein beta)
- S100A9 (S100 calcium binding protein A9)
- PARP14 (poly(ADP-ribose) polymerase family member 14)
- SLC25A37 (solute carrier family 25 member 37)
- ACTG1 (actin gamma 1)
- CTSD (cathepsin D)
- RPS19 (ribosomal protein S19)
- BPTF (bromodomain PHD finger transcription factor)
- RACK1 (receptor for activated C kinase 1)
- LITAF (lipopolysaccharide induced TNF factor)
- SQSTM1 (sequestosome 1)
- RPS27A (ribosomal protein S27a)
- HLA-A (major histocompatibility complex, class I, A)
- RPS21 (ribosomal protein S21)
- PMEL (premelanosome protein)
- ZC3HAV1 (zinc finger CCCH-type containing, antiviral 1)
- RPL36 (ribosomal protein L36)
- LMNA (lamin A/C)
- IER3 (immediate early response 3)
- TAF15 (TATA-box binding protein associated factor 15)
- LINC02798 (long independently transcribed non-coding RNA 2798)
- NAP1L1 (nucleosome assembly protein 1 like 1)
- SP100 (SP100 nuclear body protein)
- CUX1 (cut like homeobox 1)
- TPI1 (triosephosphate isomerase 1)
- IFITM3 (interferon induced transmembrane protein 3)
- TRIM56 (tripartite motif containing 56)
- ENO2 (enolase 2)
- RPL32 (ribosomal protein L32)
- HSPD1 (heat shock protein family D (Hsp60) member 1)
- RPS11 (ribosomal protein S11)
- RPS17 (ribosomal protein S17)
- ATP1B3 (ATPase Na+/K+ transporting subunit beta 3)
- TAX1BP1 (Tax1 binding protein 1)
- RPS25 (ribosomal protein S25)
- RPS10 (ribosomal protein S10)
- POLR2F (RNA polymerase II, I and III subunit F)
- WWTR1 (WW domain containing transcription regulator 1)
- PABPC1 (poly(A) binding protein cytoplasmic 1)
- BMPR2 (bone morphogenetic protein receptor type 2)
- GNAS (GNAS complex locus)

Gene set: Imiquimod (maleate)_SK-MEL-2
Imiquimod (maleate) perturbation in SK-MEL-2 cell line (Tahoe Therapeutics)
